# Expression In Cerebellum Of 24 Mon Ataxin-2 KO Spinocerebellar Ataxia 2 Mice GSE55177

Organism: Mus musculus
Source: Enrichr library HDSigDB Mouse 2021
Set type: gene signatures collected for Huntington's disease research
Resource: https://www.hdinhd.org/

Genes (450):
Mycl Nos1 Aff1 Galc Pbp2 Snx5 Sycp1 Lgr5 Rsph10b Phf6 Ppp1r16b Olfm4 Ebf2 Icmt Dctn4 Dlgap1 Abhd1 Snrnp200 Arhgap21 Mertk Camk2d Bean1 Atp2a2 Depdc7 Cwc22rt1
Tex261 Nrip2 Kcng4 Spon1 Atf7ip Cys1 Fto Trmt9b Syt4 Aldoc Elmo2 Ubash3b Cyth3 Cnmd Nfkbia Ttc3 Msi2 Jag1 Cdc20 Dctd Trpm7 Vipr2 Ctxn3 Sema7a Kdelr2
Nefh Cxcr4 Wwox Shroom3 Daglb Tmem255a Ppargc1a Stil Apoa1 Spire1 Plaat1 Fam81a Uhmk1 Vat1l Rlf Map7d2 Pak3 Acss1 Sema6d Serinc3 Arhgap31 Lrrc4c Shank2 Enah Dynll1
Zzef1 Nudt16 Rbm45 Dtnb Acta2 Cep162 Sass6 Marchf4 Nktr Rora Fscn1 Runx1t1 Eif5a2 Cpne8 Zbtb16 Phip Ankrd13c Atxn2 Oga Klhl42 Sorbs2 Ddx50 Clpx Magi1 Tmem243
Aldh7a1 Rbm18 Arrdc2 Mospd3 Cemip Zmynd8 Pgr Pcdhb18 Anks1b Ro60 Hfe Tnni1 Mrln Isoc1 Abi3bp Clmn Kcnq1ot1 Chml Ppip5k1 Zfhx4 Trpm3 Fry Cebpd Ltbp2 Csnk1a1
Rnf157 Far2 Mbtd1 Alpk2 Gnal Hebp2 Meis1 Etnppl Specc1l Eva1a Ciart Strn3 Lpgat1 Ajap1 Rbm6 Dcun1d1 Ep400 Rab1a Igfbp6 Ncbp3 Rabgap1 Th Spag9 Kalrn Garnl3
Sf3b3 Mtx3 Gng4 Polb Elmo1 Mtss1 Adat2 Kirrel3 Pla2g4b B3gnt5 Nexn Thyn1 Lman1 Cables1 Clip1 Pxdn Nrk Slco4a1 Mxra7 Als2 Aebp2 Ank3 Bri3bp Arfgef1 Trabd2b
Gcnt1 Scn2b Cgnl1 Btbd7 Nrxn1 Apod Cbfa2t2 Il15 Prrt4 Cdon Il1rap Med15 Pak5 Cald1 Ret Camta1 Trim9 Pde5a Bace1 Arhgef33 Aldh2 Ntng1 Hmcn1 Bloc1s6 Ssr1
Grik1 Ptpn2 Rnf39 Mcm6 Tcf12 Pcdhb19 Slc12a8 Plcxd2 Slc22a15 Ly86 Ap4m1 P2rx7 Arhgap32 Kansl1 Adamts3 Paqr7 Samd12 Gpr176 Ubc Kdm5b Rif1 Zwint Nectin4 Haus2 Gak
Smim10l1 Jmjd7 Rgs7bp Fam32a Cab39l Pan3 B3galt1 Dph5 Ppp6r3 Tia1 Epb41l1 Col3a1 Kcnma1 Diaph2 Zkscan3 Sptbn1 Dock4 Rab39b Mrpl9 Procr Pthlh Rtn4 Sacm1l Prkab2 Pla2g4e
Fam168a Nlk Slx1b Gria3 Psd2 Myo7a Phf21a Plekhd1 Src Rgs8 Mpzl2 Eps8l1 Ppp4r3a Nedd4l Mmp2 Rabif H2ac19 Pcdhgc4 Dbndd2 S100pbp Ar Hspa1b Tnik Homer3 Zmiz1
Txnl4a Riok2 Tmem204 Dlc1 Hmbox1 Cep72 Tox3 Fam107a Cabcoco1 Ppm1e Trim2 Steap2 F3 Tut4 Arpp21 Prss35 Ssbp2 Mylk Pex1 Fam53b Tjp2 Mcm8 Slc1a2 Zfr Grip1
Mecr Cit Ninl Them4 Tango2 Cblb Rapgef6 Osbpl3 Dclk1 Pde4dip Ogfrl1 Lpp Tlk2 Adam1a Atp2c1 Calb1 Braf Ggct Lhfpl3 Cux1 Phactr2 Ephb2 Stk35 Epb41 Mycbp2
Ociad1 Fabp7 Foxo3 Ptchd4 Cacna1a Bcat1 Nadsyn1 Map2 Rwdd3 Rpl17 Alb Tmco6 Airn Fut8 Rbm5 Prr5 Nrip3 Creg1 Camk4 Ppcdc Atp8a1 Ttc28 Hes3 Neurod6 Cdkn1b
B3galt6 Srd5a3 Pde1c Fosl2 Synpo2 Ankrd33b Fbxw11 Nsf Hunk Prxl2c Cmya5 C2cd5 Shisa9 Fam241a Cd99l2 Srrm3 Stox2 Elovl7 Epb41l4a Pde4d Lsm1 Rbm39 Fbxw2 Pten Scn4b
Arhgap26 Pdia3 Cldn5 Dmp1 Cntn2 Neu2 Cox18 Chic1 Cd47 Ank2 Cripto Atp10d Smco3 Arhgap5 Nipsnap2 Krt25 Sugct Mttp Trps1 Rassf2 Ece1 Cisd2 Tmcc1 Ube3a Fmo2
Shisa6 Syt1 Ivd Sgip1 Fabp1 Fam107b Rnf10 Fundc2 Crlf2 Grik2 Ttc39b Tmem25 Tmem47 Paip1 Kantr Coro6 Nav2 Ckap5 Ppp1r2 Riok1 Kif5b Stard4 Ncam1 Bid Abi2
Cenpb Kdm2a Slc5a1 Tmem87a Eif4g3 Opn3 Sub1 Norad Mgat5 Schip1 Pex13 Plxdc1 Afg2b Zscan29 Atp10a Shisa4 Rere Srsf2 Fgf11 Slc35a5 Abcc12 Fam227b Tspan11 Olfml1 Zdhhc14

Study: GSE55177
